# Piroxicam-14 mg/kg in CMC-Rat-Kidney-1d

Organism: Rattus norvegicus
Source: Enrichr library DrugMatrix
Set type: genes differentially expressed in rat or human cells and tissues after a compound
Resource: https://ntp.niehs.nih.gov/drugmatrix/

Up-regulated or higher (295):
Mrpl16 Ephx2 Sult1c2a Xpo1 Dus1l Tspan8 Mob4 Slc30a9 Krcc1 Hnmt Ubl3 Gpx8 Septin2 Ran Bsg Cct2 Hsd17b10 Ldha Clk4 Bola1 Fgf9 Ndufb8 Selenoh Tgoln2 Tmed7
Mrpl41 Timm10 RGD1565157 Cstb Sft2d1 Snrnp27 Txndc12 Cdk1 Pdcd6ip Klk1b3 Gsta2 Wdr11 Psme1 Hspa8 Rarres2 Ciao2b Pdcd2 Emc10 S100a4 Cggbp1 Fbxw5 Hif1a Rpl35a Scoc Tmem14c
Rps17 Odc1 Itgb1 Ugdh Brk1 Yrdc LOC685548 Cops4 St3gal6 Cd48 Med21 Khk Tagln2 Rpl13a Lage3 Tprkb Ywhae Mrps23 Abcb6 Trpm7 Ezr Selenow Gdi2 Selenof Uqcc2
Ghdc Atp1b1 Bbs2 Baat Kmt2c Vmp1 Abhd8 Ccl2 Rbp1 Mdh2 Anpep Tm9sf2 Gchfr Grpel1 Mrps33 Glod5 Usp40 Slc25a4 Kcna2 Adamts1 Rnpc3 Abi1 Use1 Rpl10 Cdc50a
Glul Gstp1 C1galt1c1 Oas1k Rbbp7 Rpl39 Mrpl9 Itm2c Rpl12 Cxcl12 Churc1 Rps19 Srsf11 Habp4 C5h1orf174 Slc9a3 Yipf1 Tln2 Prpsap2 Bzw2 Cpeb4 Ctsf Pfdn1 Cox7b Lyz2
Lamtor2 Rps15 Tspan12 Cdh1 Hikeshi Tarbp2 Esd Ciao2a Sostdc1 Tfam Rps20 Plpp5 Arl6 Fzd5 Mrpl28 Spp1 Asic3 Pecr HIAT1 Tmed2 Psmb4 Acaa2 Tnfrsf12a Psmb10 Fndc3a
Gk Tspan3 Ahcy Tmem256 Chmp5 Col4a5 Arl6ip5 Cdo1 Dlg1 Kgd4 Pex39 Rps10 Nfe2l2 Rhoa Hmga2 Usp33 Ldhal1 Pisd Nptxr Rpsa Dnajc15 Rps11 Defb1 Park7 Tacr1
C18h18orf32 Pabir1 Atp5mc2 Skic8 Pfdn5 Aldh6a1 Urod Washc3 Rab5if Vps25 Manba Uqcrh Snn Hdip1 Babam2 LOC690109 Sec23b Actl6a Slco1a8 Mgp Dnaja2 Cbfb Auh Rab17 Mmp14
Ccdc126 Ppp1cb Hadhb Baz1b Tmt1a Sdf2l1 Map4k3 Lsm14a Bltp1 Tmem223 Lamb1 Scn4a Dnpep Cbr4 Rbis Acadvl Plpp2 Pip4k2c Rab11a Eif4a1 Uba2 Prp2 Dohh Nlgn2 Psmb7
Serpini2 Pdcd6 Mrpl32 Tagln Dpyd Cfap20 Atp6v0b Erlin1 Adora3 Mal2 Cela1 Vps51 Decr1 Nubp1 Fahd2a Slc34a2 Ppp2ca Dusp11 Hprt1 Cul3 Popdc2 Mpc1 Tbca Acsl4 Fth1
Cltrn Mrps5 Eif5 Sod2 Dram2 Ltap1 Itpa Kdelr2 Pnpt1 Dcn Hadh Cmbl B3galnt1 Sephs2 Glyatl2 Ankrd10 Mrpl53 Timm13 Sorbs1 Dusp7 Vegfa Eif2s1 Ankrd13c C5h1orf210 Gle1
Inhbe Lamp2 Inmt Col6a3 Hspe1 Shmt2 Psmc2 Gnpnat1 Ppp1ca Anxa1 Tceal8 Uqcrc2 Atp5mc1 Ube2b Zfp36l1 Gclc Emb Sertad1 Pef1 Fmnl2

Down-regulated or lower (305):
Aadat, Abca2, Abhd14b, Abhd17c, Acox1, Acss2, Acta2, Acy1, Adh1c, Agxt2, Ak3, Akr1a1, Akr7a3, Ap2m1, Apcs, Apoe, Apoo, Atp2b1, Atp5f1a, Atp5mc3, Atp5mf, Atp5pb, Atp5po, Atp6ap2, Atp6v0e2,
Atp6v1a, Atp6v1h, Atrnl1, Bach1, Bckdk, Bdh2, Bkgd, Bri3, Btbd2, Btf3, C13h1orf115, C1qbp, Calb1, Calml4, Casr, Ccdc47, Ccni, Cd63, Cd74, Cdc42, Cdv3l1, Cfl1, Cideb, Cisd1, Cisd3,
Clp1, Clpx, Cmtr1, Cndp1, Cnpy3, Coa5, Col4a1, Comt, Cops9, Copz1, Cotl1, Cox5a, Cpd, Cpne3, Cpq, Crat, Crtap, Cryab, Crym, Csad, Ctbp1, Ctsh, Cuta, Cux1-ps1, Cxxc5,
Cyb5a, Cycs, Dcxr, Ddc, Ddx6, Degs1, Dgkg, Dhtkd1, Dio1, Dpp4, Dusp3, Dynll1, Echdc1, Echs1, Eci3, Egln1, Eif3a, Eln, Emc3, Entpd4, Epcam, Ephx1, Eps8, Espn, Ethe1,
Etnk1, Fam120a, Fbp1, Fh, Fhl2, Fmo1, Folr1, Furin, G6pc1, Galnt11, Galnt2, Gatm, Gc, Ggh, Glb1, Gpx3, Grhpr, Gsta3, Gstt3, Gucy1b2, Haao, Hao2, Hddc3, Herpud1, Hexa,
Hmgn1, Hnrnpk, Hsbp1, Hsd11b2, Hspa5, Iah1, Ibsp, Idh3g, Igfbp5, Igsf11, Immt, Ip6k1, Jtb, Kctd6, Kiaa1191, Klf9, Kmt2b, Lad1, Lamp1, Larp4b, Ldhb, Ldhd, Lrp2, Lrpap1, Lrpprc,
Lypla2, Maf, Maf1, Manbal, Manf, Mfn2, Mgst1, Micos10, Mif, Mpnd, Mpp1, Mpst, Mrfap1, Mrpl17, Mrpl18, Mrpl27, Mrpl52, Mrps12, Mrps16, Mrps25, Mtarc2, Ndel1, Ndrg1, Ndufaf8, Ndufb10,
Ndufb7, Ndufs7, Nherf1, Nisch, Nit1, Nme2, Nme3, Nnt, Nop53, Npc2, Nrep, Osgin1, Oxa1l, Pah, Palm2akap2, Papola, Pcca, Pck1, Pdia3, Pdk2, Pgam1, Pgap6, Pgk1, Plac8, Plau,
Plpp3, Pmpca, Ppp2cb, Ppp2r1b, Prdx1, Prkar2a, Prph, Psat1, Psma2, Psma4, Psma5, Psmg1, PTHR1, Ptpa, Ptpn11, Ptprj, Pts, Pttg1ip, Pyroxd2, Rab29, Rad23b, Rb1, Rbpms2, RGD1561181, RGD1564906,
RGD1565889, Rheb, Rnasek, Rnf7, Rnpep, Rpl21, Rpl29, Rpl6, Rps3a, Rps5, Rps6, Rraga, RT1-Da, Rtl8a, Samm50, Scnm1, Sdhb, Selenbp1, Selenop, Sert1, Sgta, Slc22a2, Slc25a10, Slc25a3, Slc25a30,
Slc27a2, Slc29a3, Slc37a4, Slc3a2, Slc4a4, Slc7a7, Smpd1, Snw1, Snx3, Sod1, Son, Sparc, Spp2, Sptbn1, Srsf5, Stmn1, Stmp1, Sumo3, Swi5, Taldo1, Tff3, Tgm2, Thada, Thnsl2, Timm10b,
Timm8a1, Tln1, Tmbim6, Tmem150a, Tmem167b, Tmem183a, Tmem51, Tns1, Tomm22, Tpcn1, Tprg1l, Tpt1, Tram1, Trappc1, Trim28, Tsc22d1, Tsc22d4, Tubb4b, Txn1, Txnip, UGT1A6, Upb1, Vdac2, Wbp2, Wdfy1,
Wdr1, Wsb2, Xpo7, Xylb, Ybx1
